Organism: Homo sapiens
Source: Enrichr library LINCS L1000 Chem Pert
Set type: genes differentially expressed after treatment with a drug or compound
Resource: https://clue.io/

Up-regulated or higher (48):
- ADARB1 (adenosine deaminase RNA specific B1)
- ADH5 (alcohol dehydrogenase 5 (class III), chi polypeptide)
- ADRB3 (adrenoceptor beta 3)
- ALG8 (ALG8 alpha-1,3-glucosyltransferase)
- ARID5A (AT-rich interaction domain 5A)
- ASRGL1 (asparaginase and isoaspartyl peptidase 1)
- ASS1 (argininosuccinate synthase 1)
- BTBD2 (BTB domain containing 2)
- C2CD5 (C2 calcium dependent domain containing 5)
- C5 (complement C5)
- CBLL1 (Cbl proto-oncogene like 1)
- CCL25 (C-C motif chemokine ligand 25)
- CDADC1 (cytidine and dCMP deaminase domain containing 1)
- CDHR1 (cadherin related family member 1)
- CIB2 (calcium and integrin binding family member 2)
- DBH (dopamine beta-hydroxylase)
- DYNC2LI1 (dynein cytoplasmic 2 light intermediate chain 1)
- EDA (ectodysplasin A)
- EDA2R (ectodysplasin A2 receptor)
- EHD2 (EH domain containing 2)
- ELOC (elongin C)
- ERC2 (ELKS/RAB6-interacting/CAST family member 2)
- ERLIN1 (ER lipid raft associated 1)
- FAM13B (family with sequence similarity 13 member B)
- FAM234B (family with sequence similarity 234 member B)
- GORASP2 (golgi reassembly stacking protein 2)
- GREM2 (gremlin 2, DAN family BMP antagonist)
- GRID2 (glutamate ionotropic receptor delta type subunit 2)
- HDGFL3 (HDGF like 3)
- HSD17B11 (hydroxysteroid 17-beta dehydrogenase 11)
- IGHM (immunoglobulin heavy constant mu)
- JUN (Jun proto-oncogene, AP-1 transcription factor subunit)
- KCNQ1 (potassium voltage-gated channel subfamily Q member 1)
- MNAT1 (MNAT1 component of CDK activating kinase)
- NQO2 (N-ribosyldihydronicotinamide:quinone dehydrogenase 2)
- PLK1 (polo like kinase 1)
- PLXDC1 (plexin domain containing 1)
- PLXNA1 (plexin A1)
- RAD50 (RAD50 double strand break repair protein)
- RFPL2 (ret finger protein like 2)
- RFX1 (regulatory factor X1)
- SIKE1 (suppressor of IKBKE 1)
- SLC22A1 (solute carrier family 22 member 1)
- SLC3A2 (solute carrier family 3 member 2)
- SNCA (synuclein alpha)
- TAF1A (TATA-box binding protein associated factor, RNA polymerase I subunit A)
- TRIM13 (tripartite motif containing 13)
- VAPB (VAMP associated protein B and C)

Down-regulated or lower (58):
- AASS (aminoadipate-semialdehyde synthase)
- ACAA1 (acetyl-CoA acyltransferase 1)
- ACSBG1 (acyl-CoA synthetase bubblegum family member 1)
- AHCYL2 (adenosylhomocysteinase like 2)
- AHNAK (AHNAK nucleoprotein)
- AICDA (activation induced cytidine deaminase)
- ALDH3B1 (aldehyde dehydrogenase 3 family member B1)
- ALX3 (ALX homeobox 3)
- AMDHD2 (amidohydrolase domain containing 2)
- AOAH (acyloxyacyl hydrolase)
- APOOL (apolipoprotein O like)
- AQP1 (aquaporin 1 (Colton blood group))
- ASGR1 (asialoglycoprotein receptor 1)
- ATP2A3 (ATPase sarcoplasmic/endoplasmic reticulum Ca2+ transporting 3)
- AURKA (aurora kinase A)
- BAIAP3 (BAI1 associated protein 3)
- BCLAF1 (BCL2 associated transcription factor 1)
- BSPRY (B-box and SPRY domain containing)
- BZW1 (basic leucine zipper and W2 domains 1)
- CACNB2 (calcium voltage-gated channel auxiliary subunit beta 2)
- CAPRIN1 (cell cycle associated protein 1)
- CCL5 (C-C motif chemokine ligand 5)
- CCND3 (cyclin D3)
- CD84 (CD84 molecule)
- CENPC (centromere protein C)
- CEP85 (centrosomal protein 85)
- CEP97 (centrosomal protein 97)
- COIL (coilin)
- COL11A2 (collagen type XI alpha 2 chain)
- CYTH1 (cytohesin 1)
- DPP6 (dipeptidyl peptidase like 6)
- EED (embryonic ectoderm development)
- EML3 (EMAP like 3)
- FAM149B1 (family with sequence similarity 149 member B1)
- HBB (hemoglobin subunit beta)
- HFE (homeostatic iron regulator)
- HSPH1 (heat shock protein family H (Hsp110) member 1)
- JPT2 (Jupiter microtubule associated homolog 2)
- LDAH (lipid droplet associated hydrolase)
- MELK (maternal embryonic leucine zipper kinase)
- MISP (mitotic spindle positioning)
- MTCL1 (microtubule crosslinking factor 1)
- NABP2 (nucleic acid binding protein 2)
- NALF2 (NALCN channel auxiliary factor 2)
- NREP (neuronal regeneration related protein)
- NUP188 (nucleoporin 188)
- PHKB (phosphorylase kinase regulatory subunit beta)
- SH3BP5 (SH3 domain binding protein 5)
- SKIC2 (SKI2 subunit of superkiller complex)
- SPAG7 (sperm associated antigen 7)
- TFAP2A (transcription factor AP-2 alpha)
- TSPAN3 (tetraspanin 3)
- TUBB6 (tubulin beta 6 class V)
- XBP1 (X-box binding protein 1)
- ZC3H7B (zinc finger CCCH-type containing 7B)
- ZNF586 (zinc finger protein 586)
- ZNF821 (zinc finger protein 821)
- ZNF83 (zinc finger protein 83)

Set: CPC006 HCC515 6H-tpca-1-10.0
